# BRD-K30867024_-666_A375_6.0_h_10.0_um

Organism: Homo sapiens
Source: Harmonizome dataset LINCS L1000 CMAP Signatures of Differentially Expressed Genes for Small Molecules
Set type: small molecule perturbation
Association: gene-small molecule associations by differential expression of gene following small molecule perturbation
Measurement: gene expression by L1000 assay

Increased expression (33):
- HBB (hemoglobin subunit beta)
- TFAP2B (transcription factor AP-2 beta)
- EPRS1 (glutamyl-prolyl-tRNA synthetase 1)
- HMOX1 (heme oxygenase 1)
- AARS1 (alanyl-tRNA synthetase 1)
- CAST (calpastatin)
- ARHGEF2 (Rho/Rac guanine nucleotide exchange factor 2)
- MARS1 (methionyl-tRNA synthetase 1)
- MYC (MYC proto-oncogene, bHLH transcription factor)
- F11R (F11 receptor)
- SHMT2 (serine hydroxymethyltransferase 2)
- 1060P11.3
- MTHFD2 (methylenetetrahydrofolate dehydrogenase (NADP+ dependent) 2, methenyltetrahydrofolate cyclohydrolase)
- CD55 (CD55 molecule (Cromer blood group))
- WARS1 (tryptophanyl-tRNA synthetase 1)
- INHBA (inhibin subunit beta A)
- ASNS (asparagine synthetase (glutamine-hydrolyzing))
- GREM1 (gremlin 1, DAN family BMP antagonist)
- PHGDH (phosphoglycerate dehydrogenase)
- DDIT4 (DNA damage inducible transcript 4)
- GARS1 (glycyl-tRNA synthetase 1)
- MAN1A1 (mannosidase alpha class 1A member 1)
- SCGB2A2 (secretoglobin family 2A member 2)
- PSAT1 (phosphoserine aminotransferase 1)
- PCK2 (phosphoenolpyruvate carboxykinase 2, mitochondrial)
- YARS1 (tyrosyl-tRNA synthetase 1)
- DIO1 (iodothyronine deiodinase 1)
- CDC42EP3 (CDC42 effector protein 3)
- XPOT (exportin for tRNA)
- TES (testin LIM domain protein)
- ANXA1 (annexin A1)
- DDIT3 (DNA damage inducible transcript 3)
- INHBE (inhibin subunit beta E)

Decreased expression (10):
ABCG2, CTSG, CYBB, SLC75A1, AZU1, CHL1, SLPI, DNAJB1, HSPA8, GPATCH8
